CPC006 A375 24H-nsc 95397-10.0
Homo sapiens, Enrichr library LINCS L1000 Chem Pert

Set type: genes differentially expressed after treatment with a drug or compound
Resource: https://clue.io/

Up-regulated or higher (71):
ITGA7, CCDC144A, PTK2B, CCDC6, ESR1, PRDX3, DBH, CNOT4, CYLD, TALDO1, HNRNPH2, EHMT1, ZWINT, RETSAT, MRM1, DMPK, EXOSC4, SOX11, AKT1, VAMP3, MTCL1, ASRGL1, DNMT1, KDM4A, CREB1,
CCKAR, ITGB1BP1, FUT1, PLEKHH3, CRBN, BNC2, TANC2, KLF9, TCERG1, IKZF1, AMDHD2, GMDS, CLN5, CCDC15, APOE, CXCR5, B3GALT1, SFRP1, FOXC2, MRM2, CDC40, APMAP, ARHGAP28, CCL17, ANXA2P2,
SLC27A3, CCR3, AKAP13, SYNGR3, MAGOHB, CDKN2D, JPT2, CTNNAL1, ALG8, CCL5, PRPF18, AK2, EBLN2, INF2, CDC14B, YME1L1, PPP1R14B, AASS, DYNLT3, WASHC3, CDH3

Down-regulated or lower (55):
ADRB3, AGAP2, ALOX5AP, APC2, ARFRP1, ARL4C, ATP5MJ, BFAR, BIRC2, BLNK, BMP3, BTN3A1, CAV1, CD24, CD69, CD84, CD86, CDC123, CDC14A, CDKL5, CIB2, CNTLN, CUL4B, DAXX, DHRS2,
DPT, DSCR4, EHD2, FAM53B, FUT9, GHR, GMNN, GPLD1, GPR25, GRN, HMG20B, HROB, IFNGR1, IGF1R, KIFBP, L1CAM, L1TD1, MFSD1, NMT1, NRF1, OXCT1, PPIG, PRUNE1, PSTPIP1, PTPRC,
RPN1, SPR, STAT5B, YJU2, ZNF862
